Organism: Homo sapiens
Source: Enrichr library LINCS L1000 Chem Pert
Set type: genes differentially expressed after treatment with a drug or compound
Resource: https://clue.io/

Up-regulated or higher (80):
SPRR2B, HBEGF, IFI27, CDKN1A, NOL3, MYC, KLF2, EEF1A2, GSTP1, PPP1R15A, HAL, TNFAIP3, CALR, SFN, PHLDA1, TIPARP, H2BC12, SPRR1A, DDIT4, JUND, ENO1, TUBB2A, KLF5, GADD45B, TSPAN6,
NR4A2, ELOVL4, RHOBTB3, ASNS, ACTA1, FOSB, CEACAM6, ARG1, TICAM1, TUFT1, LAPTM4B, ATF3, XIST, IL32, JUNB, JUN, DUSP1, PER1, P3H2, TCIM, NR4A1, TSC22D3, DNAJB1, KRT1, FHL2,
CHAC1, S100A10, H2BC12L, RHOB, ANO10, KLF6, IER2, LDLR, SIK1, AQP3, HOPX, PSAT1, ARL4A, CALML3, SFTPB, RGS1, DSG1, FILIP1L, HSPB8, GADD45A, HSPB1, NFKBIA, FGFR3, ZFP36, EZR,
IER3, FOS, SPINK5, KLF4, NFATC3

Down-regulated or lower (44):
ALDH1A3, APOBEC3B, APOD, ASPH, ASPN, B3GNT1, C14orf132, CAMK2N1, CCR7, CLMN, COL11A1, CXCL12, CXCL13, DDX3Y, DENND2D, DHRS2, DKFZP586I1420, EIF1AY, FKBP11, FUCA1, GLDC, IGFBP7, IL7R, JADE2, KRT19,
KYNU, LAMB1, LAT2, LIMCH1, LITAF, LMO2, MARCKS, NID2, NR2F2, NRIP1, NT5E, PRKCH, RARRES1, RIN2, RPS4Y1, SFRP1, TFPI2, VTCN1, XBP1

Set: LJP005 SKBR3 3H-SB590885-10
